Organism: Homo sapiens
Source: Harmonizome dataset LINCS L1000 CMAP Chemical Perturbation Consensus Signatures
Set type: small molecule perturbation
Association: gene-small molecule associations by differential expression of gene following small molecule perturbation
Measurement: gene expression by L1000 assay

Increased expression (309):
TNPO3, ARHGAP25, DNAJC7, ABI3BP, POLR2C, XCR1, CAPN6, HNRNPA1, NMBR, MMP26, MS4A2, ZNF695, GLYR1, DDX23, FRK, PGAP3, PIGG, GSTK1, TMEM39B, SLC35B1, ING4, SIGLEC6, IFNA16, GS1-600G8.3, KRTAP4-7,
TAS2R8, DNAI4, GLCE, TMBIM6, PPWD1, LAX1, BRD2, RET, NFS1, TBX3, VCPIP1, ACSM3, GOLGA6A, FASTK, CYP2B6, SCN11A, PRDM4, NECAP2, KIR2DL4, BMS1, CENPC, ZKSCAN8, FZD10, EDN3, SDF2L1,
GNAT3, SEC14L5, HARS2, DHX16, DCAF1, POLR1HASP, TTC21B, ZSCAN32, OR1E1, OR2B6, CYLC1, BTRC, FAM114A1, MCF2L2, ZNF280A, ITM2C, SECTM1, ZNF154, ZCCHC8, NSUN7, TBXT, EZH2, RAB9BP1, SDF4, IFNA14,
LIMCH1, H1-10, ERCC5, HNRNPA3P1, COL9A3, USP29, HRH4, ECI2, TNP2, MYLIP, NAP1L2, LHCGR, PLEKHA1, TUBB1, RBM28, ZNF767P, ADTRP, GNRHR, MTO1, ZNF75D, PPEF2, CD63, PRKAB1, NEB, GAS6,
RAB11A, COBL, BBS9, VPS50, MYL6, PDIA4, IQCH, ADD3, IFNA10, NLGN4Y, ZNF10, FKBP2, QTRT2, ICMT, GP6, GAGE1, OR7E24, CBLIF, TRPA1, BPESC1, ZNF549, TAP2, UTP25, ZNF157, ABCD2,
TTC17, GAL, ADAMTS6, PAFAH2, NFX1, TBC1D19, LGR5, SEMA3E, GALNT11, VENTXP1, CNOT2, ZBTB33, IL11, CHAD, NPVF, ABCG2, KERA, IFNA4, UBE2L3, NASP, PAX4, ZW10, AQR, CFAP43, EML2,
LITAF, PROM1, IL11RA, CTAGE1, CCR4, STYK1, SLTM, S1PR5, KLRB1, SNX29, GNA11, SH2B1, CHRNA1, SFSWAP, SMPDL3B, NR1H3, FBXO38, H3-4, ERLIN1, HAUS5, BSDC1, KLRK1, HFE, TLL1, MC3R,
ATP5F1B, BCAN, TAPBPL, SYCE1L, CNOT1, DHX35, PRKACB, NEU3, CCDC15, TAS2R14, SPTBN5, IFNA17, AHCYL2, NDUFB2, EIF2B1, IFNA7, KRTAP2-4, HLA-C, OR2B2, PRORP, ZNF835, KCNH2, TIAM2, APP, TXNRD3,
FOXF1, TAS2R16, CROCCP2, CFAP68, RAB3GAP1, DYNC1LI2, NMT1, PUM1, ACO1, HLA-G, PSMD3, HBZ, SPSB3, PNISR, ALDH1A2, NLRP1, ZNF480, TEX12, ERCC4, YWHAH-AS1, PDE12, ABHD17A, TMEM41B, CNTN5, DNAJC9,
GALNS, TSC22D1, G6PC2, ECI1, GDNF, TMEM144, DHTKD1, CHP2, ITPRID2, FN3KRP, TMX2, CD247, CLCA3P, IGF2R, EIF1, NEMP1, DHX8, ADAMTS9, NALF2, RIC3, BTG2-DT, ERCC3, KIF20A, BTD, EDRF1,
MYCT1, CYP7A1, TAC1, RHOT2, BTN2A2, IFNA5, SMO, KRTAP5-8, ECHDC2, KHDC4, ZNF674, TRMT2B, COPZ1, PDIA3, TIMELESS, MC5R, PPBPP2, GTPBP10, UNC93A, ATP4B, TCN2, HDAC3, CNR2, PRODH, COLGALT2,
MAGEC3, ZFAND3, CENPI, DNMBP, PCCB, PI4K2A, ZNF770, USH2A, ZC3HAV1, OLAH, OR2F2, ARSB, SLC33A1, NDN, STX18, ZAP70, LGALS2, TNS2, RPS11, CHIA, CREG1, THAP9, HS3ST3B1, MFSD12, ANKRD55,
ERAP2, SNIP1, HDAC1, PDE4C, AP4E1, CAMK1G, DLX2, TRPC5, RIOK2

Decreased expression (241):
LZTS3, ENTPD6, LOXL1, GSTM1, PSMG1, ALS2CL, DHPS, EBI3, PYGB, NPY, GSTM2, CDS2, MIR124-1HG, OR10H1, TRIP10, SASH3, LIN7A, PYY2, CACNB4, TCEAL4, COL10A1, DCAF4, ACVR2A, LOX, ZNF337,
COMP, DZANK1, PELP1, HNF4A, HTR5A, ZC2HC1A, RRAGD, MYT1L, SMG5, LILRB3, CSNK2A1, SLC37A1, AOX1, GMNN, NR6A1, RNF19A, ACTL6B, KIF1C, COL11A1, TNP1, PHF7, NOP14-AS1, HP, MYBPC3, JAG1,
TREM1, ACTA2, PAK6, LDHA, TAGLN, NTAQ1, TANC2, FANCA, MAPKAPK3, IRS1, NUDT4, TMPRSS2, DBNDD1, SPIDR, SPTBN2, HOXC8, SCN3B, ATP2B2, SOCS7, TRIB1, HPD, REEP5, SCN2A, PLXNB1, TOP6BL,
THBS1, LINC01963, ALDH7A1, THBS2, UBE2NL, PIN1P1, VAX2, NHLH2, ZBTB32, PRRX1, ACTL7B, SUGCT, GIPC1, AKAP11, BIK, FSTL3, TBC1D16, ALPP, MYBL2, PLPPR4, SLC25A32, DDRGK1, PLPPR2, ABCA4, RBM15B,
NPR1, CEBPA, HDHD3, YBX2, SBF1, AHCY, RNF31, COX5A, RABGAP1, BCL2L1, HKDC1, TSPYL5, PLIN1, OXCT1, DOCK4, ENC1, CTTN, PCIF1, DSG2, EXD3, DKKL1, GTF3C5, EPB41L4B, FOSL2, IFNAR2,
ALDH5A1, SKI, STAG3, CDKL2, RAD51D, VAPA, FBRS, NAA50, HR, TERT, KCNQ1DN, FAM3C, TDO2, PACS1, TP53TG5, SLC12A8, CCDC6, VAPB, PANK2, CENPB, CSK, DEAF1, ITPA, GRK6, SLC12A5,
TPM4, ATP7A, FNDC4, S100A5, SLC4A7, CCN5, COL5A1, GFUS, AKAP4, LILRB1, ITGB4, UBR5, MAPK1IP1L, FBXL2, SLC66A1, PEAK1, MAP1LC3C, GET3, PLAAT3, POMT2, PRB3, TGM1, LIMD2, SCMH1, PPP4R1,
SHC3, SMG7, SC5D, EIF2S1, HOXA6, NTM, ARMC6, ADH1B, SNRPB2, SH3GL1, HES2, CEPT1, SEH1L, KCNIP2, TMEM106B, GAPVD1, IL36A, ANOS1, PIK3R1, SLC19A4P, LRRC40, ARID5A, GUCY1B1, HEATR6, ZBTB7B,
PDGFA, PDXK, UNC45A, CAMKMT, PITPNB, OSBPL3, KIF21B, CORT, SLC35C1, LRRC32, GPR75, FAAP24, GLS, RPL7, B4GALT7, PLAAT2, AP5S1, IFT22, UCHL3, PINLYP, RFX2, CLIC3, PRELID3B, IPO5, S100A2,
OPLAH, MTCH2, GLP1R, ITPK1, SPP1, SLC22A8, NT5C3A, PKD2, KRT23, ADAMTS5, STMN2, BATF3, TOMM20, CATSPERZ, TPM2, CDH22

Gene set: BRD-K36643302
